CALCRL
Homo sapiens, Harmonizome dataset LINCS L1000 CMAP CRISPR Knockout Consensus Signatures

calcitonin receptor-like.  (NCBI Entrez Gene Database, 10203)

Link: https://ncbi.nlm.nih.gov/gene/10203
Set type: gene perturbation
Association: gene-gene associations by differential expression of gene A following perturbation of gene B
Measurement: gene expression by L1000 assay

Increased expression (249):
LXN, EFEMP1, ALDH1A3, CHP1, H2AC6, SLC5A6, LTF, PRKAR2B, HSPA1A, RB1, CHRDL1, CD36, TFDP2, ADM, H1-2, UBE2L6, ABHD4, POLR2D, CAMK2N1, KRT18, ISG20, SH3YL1, PSAP, RUBCNL, PLAAT3,
LSM5, CYP1B1, THBS1, RAD23B, COG7, GNPTAB, AEBP1, SPOCK1, ADIPOQ, CHST11, IFI27, GEM, VAMP8, EPCAM, HSPB1, LCP1, IVNS1ABP, TGM2, PHF11, PROM1, DNTT, SELL, RGCC, INHBA, DENND2D,
SORBS1, COBLL1, CXCL13, ADH1B, ZFP36L2, MPP1, NVL, OSBPL8, TPD52L1, VLDLR, CD52, MME, TNFAIP8, ABCA8, JCHAIN, GFPT2, MPHOSPH8, PYGB, PLTP, ENO2, CSTA, CRYBG1, IL2RG, SERPINF1, SLC4A1,
SLC15A2, RGS10, PLIN1, TFRC, FTH1, C14orf132, TUBB2A, NUDT4, ZNF331, PGD, CMAHP, PCNA, DHDDS, FBLN1, OAT, LPXN, MGP, TSC22D1, CCP110, FABP4, CD200, IRS2, DDIT3, PHLDA2, CNOT4,
IGFBP2, ZNF185, PALLD, TARBP1, TLK1, RCAN1, THBS2, DNAJC7, FOSL2, DENND1B, PTP4A1, PPP1CB, HTATIP2, YPEL5, CD58, JAK2, GYPC, GABRP, DSP, RARRES2, TADA2A, HSPH1, C5AR1, SSR3, AMDHD2,
ATF3, LGMN, ENPP2, FABP5, MAL, BCL2A1, HSD11B2, SERPINB1, ETFB, CD69, WNK1, TACSTD2, LPIN1, DCUN1D4, HS2ST1, GSTP1, MCOLN1, CEMIP, OCRL, POU2AF1, BPGM, DUSP1, COX7A2L, RGS4, LHFPL2,
CD59, G0S2, PAGE4, ZEB1, UCHL1, PLGRKT, BLNK, AOC3, MX1, SFRP4, TCAF1, SRGN, PPP1R15A, DNAJC6, S100A10, SPINT2, LMCD1, CEP68, HILPDA, SERPINA3, TMPRSS2, BCAS3, GDI2, RANBP2, FOSB,
ADPRM, PTGIS, USP15, DYRK3, MOXD1, MYO1C, ID3, SINHCAF, HIRA, MYB, LGALS9, HPS5, ARPP19, ALDH5A1, MZB1, PMAIP1, PCOLCE2, GPR183, TUBB6, KLF1, UPF2, DDR2, EIF2S3, SAT1, MICB,
RAB29, ZNF451, TPM2, MPDZ, IGLL1, MYO5A, SERPING1, VASH2, RNH1, PRSS21, AREG, IER3, RHOB, NCKAP1L, EEF1A2, N4BP2L2, SLA, ORC4, DSTN, PDCD4, CMPK1, TRAF3IP2, HTR2B, FAS, NNAT,
ZNF589, PTPRO, UXS1, CDH1, AKAP11, NFIL3, GM2A, SRPX, HACD2, YWHAQ, TRIM22, IFI30, SRBD1, LAMA4, TP53I3, ALAD, SLC7A5, AVPI1, AKR1C2, LETMD1, ANXA1, MOCOS, DMXL1, KCNN4

Decreased expression (249):
MEF2C TFF3 TLCD3A FABP1 OLFM1 FGFR3 GSTA1 CLDN1 DHRS2 NTRK2 LRIG1 PDGFD HMGCS2 BEX1 SPINK1 PTN CP PEG3 KRT17 AGR2 BCHE TENT5A BRD2 BCAT2 TNNT1
INSR NRN1 NPTX2 APOA1 HSD17B2 FIS1 UPK1B BMP2 GATM RPS4Y1 TRIO TNS3 SLC38A1 HHEX S100P ADGRG2 HAL EIF1AY CANT1 NECTIN3 DUSP7 CCL20 SPRY1 ENPP1 ADCY9
APOLD1 FABP7 UGT2B28 PSMD2 UGT2B17 NTS PPP1R13B ABCB1 RAPGEF5 CPS1 RNF128 LRRC17 CLIC5 S100A2 SGCE ZBED2 KCNJ16 ZBTB16 TSPAN12 EFHD2 DEFA5 PBX1 RAP2A APOB SCAND1
TYRP1 NKX2-2 KIF20A KLHL41 PI3 DNAJA3 PDZK1 TNNI2 COL3A1 DLK1 MEOX1 GRIA2 AGT TPSAB1 SLC39A14 LYPD1 KLF5 FADD APMAP MAGEA3 DSC1 LGR5 CPE ZFPM2 ALB
PTP4A3 SNRNP70 USP22 TSPAN8 BEX3 PCK2 ENPEP RNF4 CAMKK2 PAK1 CPB1 RGS13 SLPI AADAC HYOU1 NOVA1 CPNE1 TUBA4A FBN2 GCLM RAPGEF4 STUB1 NCAM1 SLC75A1 PDIA4
EFNB2 SHCBP1 RGS5 CRP DYNC1LI2 RYR1 TBC1D9B KCTD5 CXCL5 CYC1 EGLN2 EXOC7 HOOK1 ACTA1 ACTN4 SLC25A13 PIPOX NR2F6 F2RL1 ENO3 CYP2J2 GAREM1 SERPINB5 SUB1 CRIP1
DSC2 HMG20B ITM2A MYOT KCNJ2 KIF5B DKK2 CD63 ADGRL3 CEP55 SCGB2A2 CDKN3 PPP2R2B ABHD17A CDCA4 HOXC6 NYNRIN SLC26A3 RTN2 PCSK6 MAGED2 SKP2 DHX15 PID1 SLC39A6
MB TENT4A HMGN3 MET ID2 IL20RA AUTS2 SUSD5 SLC2A2 MYL2 TTN CTDSP1 ALDOB MYBPC2 ARHGAP29 HPGD DPYSL3 OXTR SUV39H1 MTTP STK25 CLU LRPAP1 PLAAT1 SERPINA7
DGKD HOMER1 INPP5A EMP2 NUDCD3 ARG1 APOC3 SULT2A1 MTA1 CYP26B1 PTOV1 SCGB1D2 CALCB KIAA0930 MCM7 CALCA RNPS1 SLC2A4RG PCP4 ABHD6 LIPG PPIF MYL1 CYP2B6 PRKCZ
HDAC1 KLK7 MYO1D ACADVL ABCB6 CYP4F3 DOCK9 COL1A2 KCNB1 OLFML2A HNRNPDL EIF4G1 THAP12 EDNRB SPC25 ASCL1 HP SUN2 SCARA3 NPY1R KIF18B MFHAS1 PTBP1 GGH
